Gene list: CPC006 HT29 24H-azd-7545-a-22.2
Species: Homo sapiens
Database: Enrichr library LINCS L1000 Chem Pert
Set type: genes differentially expressed after treatment with a drug or compound
Resource: https://clue.io/

Up-regulated or higher (32):
ASRGL1, CETN3, ITGA8, CDH3, HESX1, ERLIN1, PTK2B, DNAH9, INF2, SNCA, CDHR1, PAX4, IGHM, ATAD2, HNRNPR, NPM1, ATXN2L, TBC1D1, ABCF2, BAHCC1, ADH5, RRP8, HSPH1, BLOC1S1, HDC,
PRDM10, PRDM16, XPNPEP2, NCAPD2, ALMS1, BLNK, CEP83

Down-regulated or lower (35):
FTSJ1, DENR, TMED10, CACNB1, ARHGAP35, IDH2, CCDC144A, YRDC, ARHGAP33, CCL22, BEX4, EPRS1, ATXN2L, PLCB3, IFT74, SYNRG, NTRK2, ARID3B, ANAPC5, ETHE1, AQP1, ALDOA, LMX1B, ALDH9A1, CLEC2B,
GDPD5, H3-3B, ACOX1, CLEC1B, KDSR, TM4SF1, AURKA, MAPKBP1, EN1, WASF3
